Organism: Mus musculus
Source: Enrichr library Gene Perturbations from GEO
Set type: genes differentially expressed after knockdown, knockout, mutation or overexpression of the named gene
Resource: http://www.ncbi.nlm.nih.gov/geo/

Up-regulated or higher (268):
Chia1, Cldn15, Med21, Wdfy1, Spats2l, Trp53rkb, Grb7, Brox, Ccng2, Per2, Npr3, Sel1l, Reg3g, Tgoln1, Acbd3, Hdlbp, Dnajb1, Hspa1a, Tfec, Maf, Sh2b3, Scd2, Cant1, Trim17, Bpifb1,
Csrp1, Piga, Fdps, Msln, Abhd2, Lfng, Magi3, Slc30a1, Blzf1, Fbxo31, Ptov1, Epas1, Ywhag, Klf15, Vegfc, Ube2g2, Bcl6, Pdgfd, Pycr3, Tspan5, Arl4d, Ciao1, Ccdc117, Tnni3, Pam,
Hspb1, Rara, Noc3l, Nos3, Hikeshi, LOC100045796, Serpinh1, Fkbp5, Tff2, Sfn, Rnf144a, Gnptab, Ggta1, Usp22, Taf12, Pdlim5, Gpam, Myl3, Rasip1, Glp1r, Igfbp5, Ncoa2, Rab4a, Pi4k2a, Mrps6,
Lmcd1, Synpo2, Cacybp, Gm2223, Myl7, Trabd, Ptprg, Cyp2a5, Max, Sema3c, Nkx2-1, Nup35, Hipk3, Eola1, Hsp90aa1, Ubfd1, Nr1d1, Atp11a, Klrk1, Eif4g1, Hsp90ab1, Dnaja4, Hspa1b, Acaca, Sox18,
Hsph1, Tmem106b, Nudcd1, Pln, Dll1, Nnt, P4ha2, Mob1a, Srprb, Mest, Cldn18, Thbs1, Rybp, Wfdc1, S1pr3, Btbd3, Ak3, Ctse, Sec14l1, Map3k6, Twsg1, Toe1, Ate1, Bag2, Ctu1,
Ackr3, Myl1, Armc6, Rab17, Foxj1, Cfap418, Manf, Cyth3, Efna1, Hamp, Gorasp2, Numb, Entr1, Creld2, Ddit3, Carhsp1, Tcap, Clcn6, Gmppb, Dbp, Plod1, Nppa, Steap3, Efcab7, Pcdh18,
Chordc1, Tollip, Cfd, Immt, Sec14l2, Ahsa2, Methig1, Sdf2l1, Hspb8, H3c14, Cxcl16, 6430706D22Rik, Twf1, Hspa8, Ccn1, Sun1, Plxna1, Slc29a1, Mlx, Dkk3, Gal3st1, Dnaja1, Hspd1, Clstn2, Mob2,
Fgfr3, Hes1, Itga8, Nr1d2, Dedd2, Nsd1, Cnn1, Il10, Tcim, Il1rl2, Ppp1r3c, Spryd7, Snx22, Scgb3a1, Banp, Tmem183a, Arih1, Hyal2, Adamtsl5, Gtf2h3, Plxna2, E430024C06RIK, Lrrc59, N4bp3, Atp2a2,
Ghrhr, Gucy1a1, St13, Met, Chac1, Angpt1, Grb10, Clip2, Upk3b, Nebl, Cfap91, Gm3579, Podxl, Mtmr4, Myoz2, Stat2, Bag3, Htr2b, Lap3, Trim35, Rab5b, Cttnbp2nl, Wdr48, Foxf1, Hspe1,
Prelp, Msc, Stip1, Sbds, Rbbp4, Tbx1, 2900097C17RIK, Wdfy3, Actc1, Ckmt2, Isyna1, Prkar2a, Zbtb16, Ahsa1, Tef, P4ha1, Adam15, Sec24b, Ctr9, Smad6, Slc19a3, Kcnk1, Dgcr8, Herpud1, Pcdh12,
Bpifa1, Cpeb1, Epb41l2, Csrp3, Kti12, Cables1, Tmem33, Bhlhe40, Dnajb9, Slurp1, Als2cl, Hspa4l, Ralgapa1, Arhgap8, Tgfbr3, Pus7, Gabrp, Muc5b

Down-regulated or lower (332):
Tmem250, Tnrc6b, Cd79b, Arglu1, Lipa, Ttc28, Bckdhb, D9Ertd306e, D2Ertd93e, Ramp1, Ccdc88c, Irag2, Ccl19, Naip5, Hnrnpd, Stk10, Adgre4, H2-Oa, Pbrm1, Cep290, Pard3b, Zfp932, Kmt2e, St8sia2, Igkv12-46,
Shfl, Camp, Sbk1, Gbp7, Eea1, Mical1, Ptprc, Haus3, Diaph2, Ofd1, Ngp, Churc1, H2-Ob, Was, Igkv8-30, Med16, Erdr1x, Casp4, Gdf10, Coro1a, Map2k6, Btk, Zfp51, Ly6d, Nipbl,
Casp12, Evi2b, Gsta2, Gimap3, Gsap, Stk25, Xlr3b, Dhrs11, Lpar3, Ltb, Nusap1, Trip11, Ifitm6, Prkcb, Phykpl, Tmed5, Rock1, Fcrla, Zbtb11os1, Iglv1, Snhg11, Cirbp, Zfp758, BC003331, Wnk1,
Ago2, Zfp960, Dock2, Zeb2, Slc25a37, Chm, Bach2, Tcf4, Tex15, Cracr2b, Clec2d, Mki67, Plxdc1, Dph6, Nfib, Zfp654, Arl6, Kmt2c, Hacd4, Upf2, Apobec1, Tmem131l, Zfp280c, Ces2g, Aifm1,
Smarca4, Entpd4, Cxcr5, Meis2, Jmjd1c, Themis2, Exosc8, Mef2c, Parp4, Casp1, Xrn1, Bcap29, Chi3l1, Tipin, Pacrgl, 6720475J19Rik, Ncf4, Ide, Zbtb22, Cd300lf, Rraga, Slco5a1, Slc28a2, Klf7, Clec10a,
Wnt2, Mansc1, Ash1l, Pld4, Ear1, Ptk2b, Evi5, Ccr7, Zfp810, Akna, AI504432, Cd79a, Ktn1, Vpreb3, Kcnj15, Ngef, Mta3, Itgb7, Ahsp, Slc4a7, Vps37a, Smc4, Wnk4, Tnxb, Arhgap4,
Gata3, Gsk3b, Cd52, Serpine2, DXErtd242e, Cd72, Ripor2, Tnfaip8, Slc27a3, Ms4a6b, Ebf1, Per1, Etl4, Tent5c, Spib, Klf4, Sik1, S100a9, Dbt, Zfp292, Gpd2, Casp8ap2, Satb1, Igkv6-23, Nrip1,
Mpeg1, Ddx6, P2ry6, Meox2, Nqo1, Ms4a1, Cd22, Ms4a4c, Sh3bp1, Cr2, Cd180, Glcci1, Dek, Msantd2, Gypa, Trim59, Luc7l3, Larp7, Phxr4, Zbtb20, Zfp942, Aass, Dtx1, Zfp395, Caap1,
Plcg2, Gtf2h1, Gm20559, Ppig, Kdelr1, Pof1b, Gimap7, Marchf7, 4933415E08Rik, Tasor2, Gm16136, Cd37, Antxr2, Etfbkmt, Ccdc88a, Trps1, Thoc2, Fyb1, H2-DMb2, Esf1, Ccr6, Camk1d, Adamts1, Frg1, Phactr1,
Susd4, Hvcn1, Parn, Zfp948, Bex2, Pdcd4, Tpr, Ly86, Mir142, Pou2af1, Resf1, Pde9a, Rhoh, Akap9, Igsf6, Airn, Gm19980, Csnk1g1, Mbtd1, H2ac23, Nop58, Snca, Fam111a, Meis1, Gm17066,
Zswim7, Arap2, Sash3, Mtif2, Erbin, Rsad2, Ch25h, Xlr4c, Ces1f, Adamts8, Cibar1, Srek1, Slc4a1, Taf9-ps, Luc7l2, Gm7536, Cd2, Kmo, Cnr2, Fam81a, Tnfrsf13b, Mndal, Pstpip1, Blk, Wsb1,
Kcne4, Pcm1, Hmgn5, Slc22a3, Rnasel, Ssb, Ift74, D430019H16Rik, Ddhd2, Upf3b, Blnk, Nr4a1, Lpgat1, Birc5, Lst1, S100a8, Fcer2a, Gli2, Atm, F13a1, Cd19, Rell1, Ppnr, Usp25, Kcnh1,
Mcm6, Cbl, Map4k1, Zswim6, Zfhx3, Sell, LOC433053, Igh-VJ558, Map3k1, Lmo2, Eml3, Cwc27, Ptpn22, 2700079J08Rik, St8sia4, Pkn1, Tnfrsf13c, Ifi209, Pakap, Iigp1, Cntln, Ube2c, Hycc2, Mettl22, Tlr1,
Kdm5b, Palmd, Apoc2, Dhx36, Eif2s3y, Pla2g7, Slc25a53

Gene list: Il10 KO mouse GSE25095 sample 1540
Study: GSE25095
